Gene list: CASK knockdown 96h HEPG2
Species: Homo sapiens
Database: Enrichr library L1000 Kinase and GPCR Perturbations
Set type: genes differentially expressed after knockdown, knockout, mutation or overexpression of the named gene
Resource: https://clue.io/

Up-regulated or higher (300):
NPAT, SP3P, IFT56, ACOT11, OR10C1, ABRAXAS2, BTN2A3P, ZNF282, ZNF175, PSORS1C1, HUS1, RBMS2, CYLC1, OR2H2, TTC22, CDKN2A-AS1, TMEM184C, PPME1, CCDC40, GAN, UBQLN3, TLX2, NPFFR1, UMPS, CDK13,
PIK3CB, BBS10, AIRIM, UBE2D3, NPAS3, FOSL2, IGSF9B, LARGE1, CCT8L2, SMG7, EHD2, CCDC33, SCTR, RND2, VDAC1, KDM4D, PHLPP1, PITPNA, IQSEC2, MMP16, ACSBG1, SMG6, RGS7, LOC100129648, GNL3LP1,
SLC22A13, FAIM2, MFAP3, MAMLD1, ANKRD26, ULK2, MAPK11, ENG, APC, BTNL3, TSGA10, GAPDH, CSPP1, CATSPERZ, GLP2R, MED25, CFAP43, B9D1, UBE3A, PRM1, INO80B, TRMO, TRIM62, FGF14, CCDC82,
RNF6, SH3TC2, CYLC2, NDOR1, ARK2N, MLNR, MTM1, HPCAL4, RPL7A, TIMM8A, PHLDB1, SPRYD7, AGFG2, MINAR1, ALOXE3, HTR1D, C5AR2, CPEB3, ISG20L2, H3-4, OR1D2, DCHS2, ATXN3, OAZ1, IFT54,
CCNP, DRC11, TXNDC9, ATG4A, PSMD10, ST3GAL2, HCRT, OSBPL7, NRG2, FBXL18, RPLP1, CMKLR2, HYDIN, C22orf31, MTNR1A, ZBTB6, COL4A4, CSF2, ECE2, KCNAB3, VRK3, GPR75, DUS2, SLCO1C1, SHANK2,
SAMD4A, DLGAP1, ABCF2, SNAI1, ULK4, USP46, DRP2, CHRND, AZGP1P1, GRAMD1C, EPPIN, EFNA2, USPL1, CHRNB4, MBL1P, CEP41, FOXC2, ZHX3, IZUMO4, CCIN, CCKAR, GPR37L1, NECTIN1, FMO6P, PIAS2,
VENTXP1, NLGN3, MORC1, FSTL4, DOC2A, ARHGEF26, BMAL1, IQSEC3, PTPN21, CRIPT, SNAPC4, GRM5, RUNX1, ZNF473, NEU2, KCNH1, MCFD2, LRAT, CAPN10, IL4, GABRR2, EFHC2, CDK5, MAST1, DHX34,
NOX5, ALLC, CPLX2, ZNF75D, CUL5, MUSK, SHPK, IRGC, DTNB, CDKL3, RNF32, MARK2, EPN2, TRPV5, BLZF1, DMWD, GPR32, FAM204A, SLC9A7, LCOR, ZNF132, RPL7, VPS50, ZNF276, SPEF1,
ATP8B3, GJB3, GRIP1, SEMA7A, DMRT1, SMURF1, CPA4, ZNF614, BTC, RPS3A, CDC14A, CACNB2, GDF5, ROS1, GRM7, PAX8, CSN2, MED31, ATP6V1G2, HTR7P1, COL4A3, STAMBPL1, ZNHIT2, MATCAP2, RPL37,
ASMTL-AS1, STAM2, RPS15, LIN7C, CACNB4, CNKSR2, STEEP1, URB1, BTG4, CNOT4, CSF3, GPR27, SOX15, LOC441601, TEX13A, CXCL2, RIT2, ARHGAP26, PRDM16, CCDC121, MC2R, BTRC, MIER2, INPP4A, LMO7,
LGI1, EDRF1, TIGD6, CLBA1, C6orf15, PAK4, QSER1, MAFK, CCDC106, AFAP1, RPL24, ABCD1, TAC3, AQP6, ORC5, RBMXL2, GLS, C10orf88, PAX7, LTC4S, WSCD2, INHA, FNDC8, IQCK, MYCNOS,
DNAAF8, ABCB8, BMP6, NEK11, OR7C1, NHERF4, DOCK9, ZNF287, CD40LG, FLJ13224, LOC100134713, NDUFA2, RARG, PPP1R3D, IGHG1, CTF1, CDK17, BPNT1, SPACA9, ATP2B3, NOS1AP, MEF2D, CCZ1, LOC57399, LOC100130741

Down-regulated or lower (300):
ABCC8, ABCC9, ABCD4, ACVR1B, ADAMTS13, ADCY10, ADSL, AKAP8L, ALDOAP2, AMOT, ANKRD2, ANXA2, AOC4P, APEX1, APOC4, ARL4D, ARMCX4, ARMH3, ARNT, ARR3, ASMT, ATF7, AVPR2, BEAN1, BLVRA,
BRD7P3, C14ORF56, C6orf47, CABP5, CACNG5, CASK, CCDC22, CCL16, CCNK, CCR8, CDK10, CDK12, CDKL5, CDR1, CFAP410, CHRD, CHRNA4, CHRNE, CIAPIN1, COL19A1, CRYBB2, CYP2D6, CYP3A4, CYP7B1, DBF4B,
DCAF1, DCAF13, DDX49, DGCR6L, DLX4, DMD, DONSON, DROSHA, DUSP3, EEF1G, EIF2B4, EIF2B5, ELAC1, ELP6, EMC3, EMILIN2, F2RL3, FAM120C, FAM13C, FAM215A, FBXO40, FDPS, FYCO1, GDF15, GFM1,
GGA2, GGA3, GJD2, GNAS, GPATCH4, GPD2, GPR45, GPR50, GRAP2, GRIK1, GRIN2B, GRN, GTSE1, GUCA1B, H1-6, HAUS5, HDAC6, HEXA, HNF1A, HNRNPD, HNRNPDL, HNRNPM, HNRNPUL2, HOXD12, HTR3B,
HTT, HUWE1, IBSP, IFNA1, IFNA21, IL12RB1, IL36A, IMPG2, INKA2, ITIH4, ITSN1, JAK3, JPH2, KCNAB2, KCNQ3, KDM4C, KDM5A, KDM8, KIAA0509, KIAA1654, KIAA1661, KIR2DL1, KIR2DL2, KIRREL1, KLHL1,
KLK14, KRT32, KRT35, KRT36, KRT84, L3MBTL1, LILRP2, LINC00474, LOC100131825, LOC100287590, LOC100294145, LOC440792, LOC729164, LPAL2, LRTM1, LSR, LY6G6E, MADCAM1, MANBA, MBTPS2, MLL4, MMP20, MTMR10, MTNR1B, MTRF1L,
MUC6, MYO10, MYO15A, MYO7A, MYO7B, N4BP2L1, N4BP2L2-IT2, NACA, NAG18, NAGLU, NCAPH2, NDUFA9, NEUROG1, NOL10, NPRL2, NPY4R, NR1I3, NUDT7, NUP188, OCLM, OCM2, OPRL1, OR10H2, OR11A1, OR2H1,
OR2S2, OR7A17, OR7E24, OTUD7B, OVOL2, P2RX3, PACC1, PATZ1, PAX9, PCDHGA1, PCSK7, PDC, PDHA1, PGAP3, PHAF1, PIDD1, PKD2L1, PLA2G3, PMM2, POLDIP2, POLE, PPIA, PQBP1, PRLR, PRR34,
PSMC3IP, PSMD4, PSPN, PTCH1, PTENP1, PTPRJ, PWP1, PYGO1, RAP2A, RASSF8, RBBP9, RDH8, REEP4, RENBP, RGSL1, RHBDD3, RHBDL1, RNF128, RNH1, RNLS, RPL3, RPL3L, RPS3, RPS6, RUSF1,
SAFB, SAFB2, SART3, SBNO1, SCIN, SCN8A, SEMA3D, SLC12A4, SLC26A10P, SLC2A4, SLC7A4, SLCO5A1, SLIT1, SMPD1, SNTG2, SPACA1, SPAG11A, SPAG7, SPATA31C2, SPATA31F2P, SPDEF, SQSTM1, SRPK3, SSTR2, STARD3,
STAT5B, SUGP1, SUN2, SYMPK, SYT12, TAB1, TADA3, TAF1, TARS2, TAS2R7, TASL, TBC1D30, TBL1Y, TBR1, TBX10, TBX6, TDRD1, TEX13B, TEX41, TFIP11, TIMELESS, TMED1, TNK2, TRHR, TRMT9B,
TRPC3, TRPC7, TTPA, UCN, ULBP1, UNC45A, USH2A, USP22, UTP18, WDR55, WFDC8, XRCC1, XRCC6, XYLB, ZBED4, ZBTB22, ZC3H7B, ZFR2, ZIC4, ZNF335, ZNF549, ZNF749, ZNF76, ZSCAN2, ZZEF1
